# BRD-K94012289_OSI-027_HA1E_24_h_3.33_um

Organism: Homo sapiens
Source: Harmonizome dataset LINCS L1000 CMAP Signatures of Differentially Expressed Genes for Small Molecules
Set type: small molecule perturbation
Association: gene-small molecule associations by differential expression of gene following small molecule perturbation
Measurement: gene expression by L1000 assay

Increased expression (61):
- SOX4 (SRY-box transcription factor 4)
- ANXA4 (annexin A4)
- ACTA2 (actin alpha 2, smooth muscle)
- NOP53 (NOP53 ribosome biogenesis factor)
- PTPRO (protein tyrosine phosphatase receptor type O)
- MAFF (MAF bZIP transcription factor F)
- SLC25A6 (solute carrier family 25 member 6)
- RGS5 (regulator of G protein signaling 5)
- CXCR4 (C-X-C motif chemokine receptor 4)
- ATF3 (activating transcription factor 3)
- HOXB7 (homeobox B7)
- TRAPPC6A (trafficking protein particle complex subunit 6A)
- PLCB4 (phospholipase C beta 4)
- H1-10 (H1.10 linker histone)
- COQ8A (coenzyme Q8A)
- CCDC85B (coiled-coil domain containing 85B)
- FZD7 (frizzled class receptor 7)
- ADIRF (adipogenesis regulatory factor)
- GARRE1 (granule associated Rac and RHOG effector 1)
- MMP7 (matrix metallopeptidase 7)
- ECM1 (extracellular matrix protein 1)
- ANGPT1 (angiopoietin 1)
- CDKN1A (cyclin dependent kinase inhibitor 1A)
- TFPI2 (tissue factor pathway inhibitor 2)
- ANXA1 (annexin A1)
- CHI3L1 (chitinase 3 like 1)
- FAR2 (fatty acyl-CoA reductase 2)
- PILRB (paired immunoglobin like type 2 receptor beta)
- IKBKB (inhibitor of nuclear factor kappa B kinase subunit beta)
- HSPA2 (heat shock protein family A (Hsp70) member 2)
- RAPGEF5 (Rap guanine nucleotide exchange factor 5)
- HSD17B11 (hydroxysteroid 17-beta dehydrogenase 11)
- RPS6KA5 (ribosomal protein S6 kinase A5)
- CDK19 (cyclin dependent kinase 19)
- PDE4B (phosphodiesterase 4B)
- N4BP2L1 (NEDD4 binding protein 2 like 1)
- NT5E (5'-nucleotidase ecto)
- ATP9A (ATPase phospholipid transporting 9A)
- YPEL1 (yippee like 1)
- WEE1 (WEE1 G2 checkpoint kinase)
- PRODH (proline dehydrogenase 1)
- ARMCX1 (armadillo repeat containing X-linked 1)
- LETMD1 (LETM1 domain containing 1)
- G0S2 (G0/G1 switch 2)
- KLF11 (KLF transcription factor 11)
- SPRY1 (sprouty RTK signaling antagonist 1)
- SNHG32 (small nucleolar RNA host gene 32)
- IRS2 (insulin receptor substrate 2)
- ANKRD36B (ankyrin repeat domain 36B)
- PLEKHA5 (pleckstrin homology domain containing A5)
- GSDMB (gasdermin B)
- GPM6B (glycoprotein M6B)
- ALDH1L1 (aldehyde dehydrogenase 1 family member L1)
- ADGRG6 (adhesion G protein-coupled receptor G6)
- CA2 (carbonic anhydrase 2)
- CDT1 (chromatin licensing and DNA replication factor 1)
- SYNE2 (spectrin repeat containing nuclear envelope protein 2)
- PGLS (6-phosphogluconolactonase)
- SULF1 (sulfatase 1)
- VAT1 (vesicle amine transport 1)
- KLF2 (KLF transcription factor 2)

Decreased expression (100):
- 1060P11.3
- ABAT (4-aminobutyrate aminotransferase)
- ABL1 (ABL proto-oncogene 1, non-receptor tyrosine kinase)
- ACSL3 (acyl-CoA synthetase long chain family member 3)
- ADGRG1 (adhesion G protein-coupled receptor G1)
- ADI1 (acireductone dioxygenase 1)
- AFP (alpha fetoprotein)
- AK4 (adenylate kinase 4)
- ARF4 (ARF GTPase 4)
- ASNS (asparagine synthetase (glutamine-hydrolyzing))
- ATP6V1D (ATPase H+ transporting V1 subunit D)
- BASP1 (brain abundant membrane attached signal protein 1)
- BCAT1 (branched chain amino acid transaminase 1)
- BNIP3 (BCL2 interacting protein 3)
- CALU (calumenin)
- CBR3 (carbonyl reductase 3)
- CCL2 (C-C motif chemokine ligand 2)
- CCNB2 (cyclin B2)
- CD24 (CD24 molecule)
- CD52 (CD52 molecule)
- CD59 (CD59 molecule (CD59 blood group))
- CLU (clusterin)
- COL5A1 (collagen type V alpha 1 chain)
- COMMD8 (COMM domain containing 8)
- CTSC (cathepsin C)
- CYB5A (cytochrome b5 type A)
- CYP51A1 (cytochrome P450 family 51 subfamily A member 1)
- DDIT4 (DNA damage inducible transcript 4)
- DHCR24 (24-dehydrocholesterol reductase)
- DHCR7 (7-dehydrocholesterol reductase)
- ELL2 (elongation factor for RNA polymerase II 2)
- ENO1 (enolase 1)
- FABP5 (fatty acid binding protein 5)
- FAM162A (family with sequence similarity 162 member A)
- FGFR4 (fibroblast growth factor receptor 4)
- FKBP11 (FKBP prolyl isomerase 11)
- FKBP14 (FKBP prolyl isomerase 14)
- FUCA1 (alpha-L-fucosidase 1)
- GALNT2 (polypeptide N-acetylgalactosaminyltransferase 2)
- GCLM (glutamate-cysteine ligase modifier subunit)
- GPX3 (glutathione peroxidase 3)
- HMGCS1 (3-hydroxy-3-methylglutaryl-CoA synthase 1)
- HSPA5 (heat shock protein family A (Hsp70) member 5)
- HSPB8 (heat shock protein family B (small) member 8)
- ICAM1 (intercellular adhesion molecule 1)
- IDI1 (isopentenyl-diphosphate delta isomerase 1)
- INSIG1 (insulin induced gene 1)
- LAPTM4B (lysosomal protein transmembrane 4 beta)
- LDLR (low density lipoprotein receptor)
- LRIG1 (leucine rich repeats and immunoglobulin like domains 1)
- LRRC59 (leucine rich repeat containing 59)
- ME1 (malic enzyme 1)
- MIR22HG (MIR22 host gene)
- MLLT11 (MLLT11 transcription factor 7 cofactor)
- MSMO1 (methylsterol monooxygenase 1)
- NAT1 (N-acetyltransferase 1)
- NPTX2 (neuronal pentraxin 2)
- NR3C1 (nuclear receptor subfamily 3 group C member 1)
- OAT (ornithine aminotransferase)
- P4HA2 (prolyl 4-hydroxylase subunit alpha 2)
- PCTP (phosphatidylcholine transfer protein)
- PDIA3 (protein disulfide isomerase family A member 3)
- PEG10 (paternally expressed 10)
- PGC (progastricsin)
- PGK1 (phosphoglycerate kinase 1)
- PGM1 (phosphoglucomutase 1)
- PHGDH (phosphoglycerate dehydrogenase)
- PHLDA2 (pleckstrin homology like domain family A member 2)
- PLOD2 (procollagen-lysine,2-oxoglutarate 5-dioxygenase 2)
- PNP (purine nucleoside phosphorylase)
- PRDX1 (peroxiredoxin 1)
- PSPH (phosphoserine phosphatase)
- PTN (pleiotrophin)
- RIT1 (Ras like without CAAX 1)
- ROBO1 (roundabout guidance receptor 1)
- SCARB1 (scavenger receptor class B member 1)
- SCD (stearoyl-CoA desaturase)
- SDC2 (syndecan 2)
- SEC24D (SEC24 homolog D, COPII component)
- SELENOT (selenoprotein T)
- SERPINE2 (serpin family E member 2)
- SLC16A3 (solute carrier family 16 member 3)
- SLC39A14 (solute carrier family 39 member 14)
- SLC39A8 (solute carrier family 39 member 8)
- SLC7A5 (solute carrier family 7 member 5)
- SOAT1 (sterol O-acyltransferase 1)
- SQLE (squalene epoxidase)
- SRPRB (SRP receptor subunit beta)
- SSR1 (signal sequence receptor subunit 1)
- SUB1 (SUB1 regulator of transcription)
- TARS1 (threonyl-tRNA synthetase 1)
- TBL1X (transducin beta like 1 X-linked)
- TFRC (transferrin receptor)
- TIMM17A (translocase of inner mitochondrial membrane 17A)
- TNC (tenascin C)
- TNFRSF12A (TNF receptor superfamily member 12A)
- TSLIG3A (tRNA splicing ligase complex subunit 3A)
- UCHL3 (ubiquitin C-terminal hydrolase L3)
- VDAC1 (voltage dependent anion channel 1)
- YARS1 (tyrosyl-tRNA synthetase 1)
